LJP006 BT20 24H-WYE-125132-10
Homo sapiens, Enrichr library LINCS L1000 Chem Pert

Set type: genes differentially expressed after treatment with a drug or compound
Resource: https://clue.io/

Up-regulated or higher (170):
ABCG1, ABHD4, AHNAK2, AKAP13, AKAP9, ANG, ANK3, ANKRD10, ANXA5, APOD, ARG1, ARMCX3, ATF4, ATP6V0E1, AZGP1, BACE2, BTG1, C1RL, CALCOCO1, CARS1, CBLB, CCDC28A, CCN2, CD55, CD9,
CDIPT, CDK19, CDKN1B, CELF2, CFLAR, CHI3L1, CLDN4, COBL, CTBS, CTSB, CXCL8, CYTH1, DCN, DDIT3, DHRS3, DNAJB1, DNAJB2, DNAJB9, DST, DUSP22, EAPP, EGFR, EIF2AK3, EMP1, ERBB3,
F13A1, FBN2, FCGRT, FN1, FOXO1, FOXO4, GABARAPL1, GABARAPL2, GADD45A, GADD45B, GBP2, GCC2, GDF15, GLRX, GOLGB1, GPM6B, GRN, GULP1, H1-0, HBP1, HCLS1, HDAC5, HERPUD1, HLA-DPA1, HMOX1,
HSPA1A, HSPA6, ICAM2, IDS, IGF2BP3, IL6ST, INPP4B, INSR, IRS2, ISG20, JMJD6, KDM3A, KLHDC2, KLHL21, KLHL24, LAMP2, LAPTM5, LGALS8, LRP10, LXN, MAFF, MAN1A1, MAP1LC3B, MARCHF6, MARF1,
MIR22HG, MT1H, MT1HL1, MVP, MXI1, MXRA7, N4BP2L1, NAV2, NEAT1, NEDD4L, NEU1, NOS3, NR4A3, NUPR1, OGA, PBXIP1, PERP, PGGHG, PIK3IP1, PJA2, PLEKHA5, PLPP3, PNPLA2, PPBP, PPP1R15A,
PRSS8, RAB9A, RABAC1, RALGDS, RB1CC1, RGL2, RNASE4, RNMT, RTN2, SAT1, SEC24A, SECISBP2L, SELENOP, SERINC1, SERINC3, SERP1, SLC19A2, SLC2A3, SLC38A1, SLC3A2, SLC6A15, SLC7A11, SLCO4A1, SMAD3, SNHG32,
SPSB3, SQSTM1, SRGN, STAT6, STX1A, SWAP70, SYNE3, TCN1, TIMP2, TIMP3, TMEM59, TPP1, TSG101, UBE2B, VAT1, VEGFA, WDR45, WDTC1, WIPI1, YPEL5

Down-regulated or lower (109):
- ACAT2 (acetyl-CoA acetyltransferase 2)
- AHCY (adenosylhomocysteinase)
- AK4 (adenylate kinase 4)
- AKR1B1 (aldo-keto reductase family 1 member B)
- AKR1B10 (aldo-keto reductase family 1 member B10)
- AKR1C3 (aldo-keto reductase family 1 member C3)
- AMMECR1 (AMMECR nuclear protein 1)
- ASF1B (anti-silencing function 1B histone chaperone)
- BOP1 (BOP1 ribosomal biogenesis factor)
- CCNE2 (cyclin E2)
- CCT2 (chaperonin containing TCP1 subunit 2)
- CCT5 (chaperonin containing TCP1 subunit 5)
- CDC25A (cell division cycle 25A)
- CDC6 (cell division cycle 6)
- CDC7 (cell division cycle 7)
- CDK4 (cyclin dependent kinase 4)
- CENPU (centromere protein U)
- CEP15 (centrosomal protein 15)
- CSE1L (chromosome segregation 1 like)
- CYB5A (cytochrome b5 type A)
- DBI (diazepam binding inhibitor, acyl-CoA binding protein)
- DTL (denticleless E3 ubiquitin protein ligase adapter)
- ENO1 (enolase 1)
- FASN (fatty acid synthase)
- FBP1 (fructose-bisphosphatase 1)
- FEN1 (flap structure-specific endonuclease 1)
- FGL2 (fibrinogen like 2)
- GAL (galanin and GMAP prepropeptide)
- GINS1 (GINS complex subunit 1)
- GINS2 (GINS complex subunit 2)
- GSTM3 (glutathione S-transferase mu 3)
- H4C3 (H4 clustered histone 3)
- HLTF (helicase like transcription factor)
- HPRT1 (hypoxanthine phosphoribosyltransferase 1)
- ICMT (isoprenylcysteine carboxyl methyltransferase)
- ID1 (inhibitor of DNA binding 1)
- IFIT1 (interferon induced protein with tetratricopeptide repeats 1)
- IFRD2 (interferon related developmental regulator 2)
- IGFBP5 (insulin like growth factor binding protein 5)
- IMPA2 (inositol monophosphatase 2)
- JPT1 (Jupiter microtubule associated homolog 1)
- LAGE3 (L antigen family member 3)
- LAPTM4B (lysosomal protein transmembrane 4 beta)
- LIMCH1 (LIM and calponin homology domains 1)
- LMNB1 (lamin B1)
- LSM4 (LSM4 homolog, U6 small nuclear RNA and mRNA degradation associated)
- MCAM (melanoma cell adhesion molecule)
- MCM10 (minichromosome maintenance 10 replication initiation factor)
- MCM3 (minichromosome maintenance complex component 3)
- MCM4 (minichromosome maintenance complex component 4)
- MCM5 (minichromosome maintenance complex component 5)
- MCM6 (minichromosome maintenance complex component 6)
- MCM7 (minichromosome maintenance complex component 7)
- MGP (matrix Gla protein)
- MRPL12 (mitochondrial ribosomal protein L12)
- MRTO4 (MRT4 homolog, ribosome maturation factor)
- MTHFD1 (methylenetetrahydrofolate dehydrogenase, cyclohydrolase and formyltetrahydrofolate synthetase 1)
- MYBL1 (MYB proto-oncogene like 1)
- MYBL2 (MYB proto-oncogene like 2)
- MYCBP (MYC binding protein)
- NDUFB2 (NADH:ubiquinone oxidoreductase subunit B2)
- NME1 (NME/NM23 nucleoside diphosphate kinase 1)
- NOLC1 (nucleolar and coiled-body phosphoprotein 1)
- PARP2 (poly(ADP-ribose) polymerase 2)
- PCLAF (PCNA clamp associated factor)
- PFN2 (profilin 2)
- PGAM1 (phosphoglycerate mutase 1)
- PIK3C2B (phosphatidylinositol-4-phosphate 3-kinase catalytic subunit type 2 beta)
- PLOD2 (procollagen-lysine,2-oxoglutarate 5-dioxygenase 2)
- PNP (purine nucleoside phosphorylase)
- PPARG (peroxisome proliferator activated receptor gamma)
- PPP1R3C (protein phosphatase 1 regulatory subunit 3C)
- PRDX2 (peroxiredoxin 2)
- PSIP1 (PC4 and SRSF1 interacting protein 1)
- PXMP2 (peroxisomal membrane protein 2)
- RANBP1 (RAN binding protein 1)
- RFC2 (replication factor C subunit 2)
- RFC3 (replication factor C subunit 3)
- RFC4 (replication factor C subunit 4)
- RFC5 (replication factor C subunit 5)
- RRM2 (ribonucleotide reductase regulatory subunit M2)
- RTN1 (reticulon 1)
- S100A10 (S100 calcium binding protein A10)
- SCD (stearoyl-CoA desaturase)
- SDC2 (syndecan 2)
- SEL1L3 (SEL1L family member 3)
- SFN (stratifin)
- SHCBP1 (SHC binding and spindle associated 1)
- SKP2 (S-phase kinase associated protein 2)
- SLC4A4 (solute carrier family 4 member 4)
- SNRPF (small nuclear ribonucleoprotein polypeptide F)
- SQLE (squalene epoxidase)
- SRM (spermidine synthase)
- STRA13
- SUV39H1 (SUV39H1 histone lysine methyltransferase)
- TFDP1 (transcription factor Dp-1)
- TGFA (transforming growth factor alpha)
- TIMELESS (timeless circadian regulator)
- TK1 (thymidine kinase 1)
- TLCD3A (TLC domain containing 3A)
- TMEM176B (transmembrane protein 176B)
- TMEM97 (transmembrane protein 97)
- TRIP13 (thyroid hormone receptor interactor 13)
- TUBG1 (tubulin gamma 1)
- TYMS (thymidylate synthetase)
- UBE2E3 (ubiquitin conjugating enzyme E2 E3)
- VRK1 (VRK serine/threonine kinase 1)
- YWHAB (tyrosine 3-monooxygenase/tryptophan 5-monooxygenase activation protein beta)
- ZWINT (ZW10 interacting kinetochore protein)
